# TYRO3 knockdown 96h HEPG2

Organism: Homo sapiens
Source: Enrichr library L1000 Kinase and GPCR Perturbations
Set type: genes differentially expressed after knockdown, knockout, mutation or overexpression of the named gene
Resource: https://clue.io/

Up-regulated or higher (300):
ACADSB, ACOXL, ACP1, ACTR8, ADCY2, ADRA1A, ADRA1B, ADRB1, ALDH7A1, ALX4, AMELX, AOC2, AP3B1, APIP, APOE, ARHGAP4, ARHGEF15, ART1, ATP5MC3, ATP6V0A2, AVPR1A, AZGP1P1, B4GALT7, B9D1, BAIAP3,
BFAR, BGN, BNIP1, BPNT1, BRD7, C8ORF60, CA6, CALB2, CAPN10, CAT, CBLB, CBLC, CBX4, CCDC57, CCT8, CD1D, CDC37, CDC45, CENPI, CEP43, CFAP46, CFP, CIDEB, CLCA3P, CMKLR2,
CNGA1, CNGB1, CNTN5, CNTNAP3B, COL19A1, COQ7, CREG1, CRELD1, CRYAA, CRYBA1, CST5, CTSK, CYP19A1, DBH, DCAKD, DDR1-DT, DDX28, DHX58, DLAT, DLGAP1, DNAI4, DOC2B, DOCK6, DVL2, ECEL1,
EFCC1, EIF3J, ENPP1, F2RL2, FAM163A, FAM204A, FAM224A, FBXO38, FBXW11, FGF8, FLJ13224, FLT1, FN3K, FSTL4, G3BP1, G6PC1, G6PC2, GADD45A, GJA9, GNG13, GOT1, GPR4, GPR63, GPX3, GRIK4,
GRIN2B, GRIN2D, GRM2, GRM7, GSTA3, GTPBP10, GUCY2D, GUF1, GVINP1, H3-4, H4C7, HARS1, HCG9, HCRTR1, HERC4, HES1, HES2, HOXA3, HOXB1, HS6ST1, HSPA12A, HTR7P1, ICOSLG, IFNA16, IFNA5,
IL12RB1, IL23A, IL27RA, IL5RA, ITSN1, KCNB1, KCNE1, KCNH1, KCNJ5, KCNJ8, KCNK15, KCTD20, KERA, KIAA1654, KIF25-AS1, KIN, KIZ, KLK8, LCMT2, LILRP2, LIPA, LLPH, LMBR1L, LOC100131298, LOC100287590,
LOC57399, LOC729164, LPO, LRIT1, LRRC3, LZTFL1, MACROH2A1, MAGEC3, MAGIX, MAP2K7, MAPK4, MAU2, MBOAT7, MC2R, MCCC2, MCM3AP, MCM3AP-AS1, MGAT1, MICOS10P1, MILR1, MRAS, MRNIP, MRPS22, MRTFB, MTNR1B,
MTTP, MUSK, MYH13, NAB2, NBR2, NCK1, NDOR1, NECTIN1, NEUROG3, NFATC4, NFKB2, NOSIP, NOX3, NPPC, NUP153, NXPH3, OLFM1, OPRD1, OPRM1, OR7C1, OR7E14P, OTUD7B, P2RY6, PAIP1, PAX1,
PAX3, PCDHGA11, PCDHGA3, PDC, PDGFB, PELO, PIGO, PJA2, PKMYT1, PKNOX2, PLCB2, PLPPR3, POM121L2, PPIP5K1, PPP2CA, PPP4C, PRDM10, PREX2, PRIM2, PSMC3IP, PTCD2, PTK2B, PTTG2, RAB40AL, RANBP1,
RAPSN, RARA, RARG, RASA3, RBMXL2, RDH16, RFX1, RPL35A, RPL6, RPS14P3, RTEL1, SARAF, SARDH, SCAND2P, SCN3A, SCNN1A, SDHD, SERINC3, SHH, SHMT1, SIGLEC1, SIGLEC8, SIRT5, SLC14A2, SLC22A17,
SLC25A30, SLC25A42, SLC2A11, SLC35E1, SLC66A3, SNHG20, SNX1, SNX29, SPAG11A, SPAM1, SPI1, SRP19, SSTR4, ST8SIA1, STX16, STXBP5L, SUPT7L, SYN2, TAS2R16, TBC1D22B, TBC1D2B, TBCCD1, TEP1, TEX12, THRA,
TLX2, TLX3, TMED7, TMEM94, TMLHE, TOP3B, TRAF3IP3, TRAPPC11, TREX2, TTPAL, TTYH1, UBA6, UBE2B, ULBP1, UNC5C, USP53, VNN3P, WASHC3, ZCCHC4, ZEB2, ZNF33B, ZNF408, ZNF460, ZNF613, ZNF79

Down-regulated or lower (300):
FAM153A, LIN7A, RNF7, CPSF4, PLA2G3, SMARCC1, GRIP2, REEP2, CCDC25, OGDHL, DDOST, SIRAL2, EPX, ATAD5, PIGC, PUM3, PAK4, HR, RPS29, ATXN1, OSBPL9, HDAC4, MAP6D1, CHERP, ASIC4,
TFIP11, RPS23, FLCN, FAAP100, ADPRM, ERCC3, PSMA6, SLC6A15, VDAC2, KIF15, RPL21, LRRFIP2, ELMO3, PIAS2, PCBP3, TRIM62, ZNF212, CEP350, NEDD4, CNIH3, ZNF783, HIVEP3, TBL1XR1, ZBTB7A, TRIB1,
BRD1, MAP4K4, POLE, CACNA1H, NTRK3, SMARCA5, HDAC6, AARS1, WDR59, SHCBP1L, ASMT, C1orf50, STMN1, KDM1A, ST7L, ZNF266, AAGAB, OSBPL10, LRRC14, SMPDL3B, TINF2, EZH2, ATAD3A, COIL, HSD17B11,
RPS18, DR1, SLC7A5, PARD3, MTMR9, DYNC1LI1, EPB41L2, RPLP0, WDR25, DBNDD1, RAB3B, SDC1, LOC441601, KIF5B, SLC25A13, NAT9, FAM168A, FAM120A, ZNF574, DLG1, VEGFC, PAAF1, RPL41, SLC35F6, NCOR2,
STAG2, DPY19L1P1, RPL27, NAA80, CAMSAP1, ACAD10, SNU13, EXOSC7, EEF1A1, DOP1B, AREL1, CIAPIN1, TMEM50A, SEL1L3, PPP1R8, ADAM20, SYMPK, VGLL4, RNH1, RPS10, BORA, SLC9A5, ADCY1, PPP2R5E, DDX43,
RGS20, NUP205, FARP2, RPS13, CHRNG, BTG2, USP19, ZNF3, DDX27, OPRPN, STAT5B, WDR33, PIK3R1, DMAC2, DKFZP586I1420, INTS7, ARID5A, AMD1, CCDC9, FOXJ3, LCAT, RACK1, KCTD2, YLPM1, TCL6,
PTPRM, LOC399491, TCP10L3, HRH3, PACS2, KATNA1, LRP8, ICE2, PEX1, TBX4, ACHE, EVC, ENTR1, THOC2, ERCC2, BICRA, DICER1, NRIP1, PRORP, APPL2, SMARCA4, USP11, OTUD3, PYCR3, MPL,
ALDH3B1, NLRP2, ATMIN, CLCC1, RPL24, MTA1, SBSPON, TCP11, PSMD6, DNM2, BRF1, SETD4, GLRA1, ZMYM3, CEP250, ENTPD6, POLR2I, RPL7A, SMG5, DPY19L1, GRB10, LAT2, EIF6, KLHL25, TNK1,
RPL18, AP5Z1, ELOA, CD47, PAK2, ACTB, TPRKB, ADARB1, ANAPC15, GTPBP1, R3HDM4, GALNT10, UNKL, INSL6, NPLOC4, UCKL1, EN2, SRSF1, ITPKB, LDAF1, CORO7, NCBP1, MEGF6, KLHDC4, RHBDF1,
LSM3, CCDC134, ZNF263, FAT1, SDHB, TRPM3, SEL1L, TRMO, CILK1, STX2, TRIM38, POLA1, PPIE, RAD54L2, TRMT1, CLASP2, TMEM39A, PIP4K2A, UBAP1, CFTR, ASIC1, ASB1, ZMYND11, PHF2, LMF1,
NENF, KLHDC10, MED16, SZRD1, CDH22, TJP2, UBXN4, RPL32, KCNA4, RPS15A, PCYT2, DDX46, DPF2, RPS4X, SCML1, PDPK1, CAPZB, GDF11, NOL9, USP34, MMP8, PLEKHM2, NRP1, ZNF358, FKBP6,
POMP, CNNM3, CTDSPL, MED8, SERPINB6, KCNK10, THUMPD2, ST7, DLGAP5, CCND3, MLEC, CYBC1, RPL39, MSL3, CEACAM6, SPG21, CDK5RAP2, POLG, SFT2D2, SRSF2, GPD1L, UBR5, SNAPC3, HS3ST1, SLC25A44
